NCOA4
Homo sapiens, CM4AI KOLF21J CRISPRi Gene Perturbation Atlas, Harmonizome

Up-regulated genes (202):
OR5AU1, OR10A6, GJB3, PGC, NXPH3, CES4A, FGF10, NTN5, PANO1, GNG8, PRPF3, LYVE1, YIPF4, OCM2, UMOD, RECK, IER3IP1, NAA11, TMPRSS11D, ZNF248, VWC2L, FCN3, HIVEP1, C9, HLA-DQA1,
NT5C1A, CBLIF, ADH1C, LTB4R2, CTSF, CLEC6A, C22orf42, ZC2HC1B, ENTPD8, TRIM6, RARRES2, CD96, SMS, ADAT3, IFFO2, TSN, FGF7, CLEC18C, SGMS1, WDFY4, MINAR2, ZNF79, ZMYND15, KRT17, ACE2,
IL6, NTF3, GMNN, KCNV1, FAM153A, TAS2R1, TECTB, TSPAN1, TPBGL, TUBB1, DZIP1L, CAMK2B, CA5A, PHACTR3, PSEN1, CCN3, LOC124903233, MEIG1, WFDC13, CD1C, GALNT9, CLEC4C, MRPS12, FHIP2A, CARNS1,
MT1M, KCNH3, EFCAB3, C1orf146, CREB3L3, HAS1, ABCA6, OR51I2, FOXP3, TMPRSS15, LIMD1, LCN12, OR11G2, ASIC4, NME6, ADAMTS9, TEX48, CAT, RHOU, RHOJ, LRRC72, HEATR9, SLC13A1, FYB1, CNGB1,
IL33, LIME1, SLC22A11, CEP57, STMN4, DYNLRB2, TPRX1, PCDHA7, SERPINA3, TPTE, ARL13A, ZNF726, PITHD1, SERPINC1, SLC6A12, LITAFD, TPSB2, CDKN2B, DDX4, SP7, GOLGA6A, PAX3, CDKN2A, ARHGAP31, OTUD6A,
GFI1B, ADAMTS3, CRTAC1, AMIGO1, SLC6A20, PITX3, OASL, CXorf65, MMP10, JAML, GNGT2, ROBO4, C1orf21, CIMAP2, ZNF593OS, IER5L, APOBEC1, VWA3B, RNF128, GALNT5, SLC22A25, SELPLG, STAB1, C17orf113, OPA1,
KCTD4, NREP, ASB16, LRP1B, SPIC, NAP1L4, TEX52, GRIN1, RPP21, TTC21A, NUTM2A, RHO, SMYD1, CLEC4G, IMPG2, GJD4, TDO2, SYT15, OVGP1, TEX19, CTDP1, DUSP29, EPB41L4A, SCRT1, TMCC1,
SERINC4, CCDC152, NOP56, DKK1, PTH1R, URAD, CDK2AP1, GPD1, PRSS22, SLCO1C1, NOB1, UTS2R, GPR142, ARHGEF25, GNAO1, TAF7L, H2BW1, FOXN4, KRTAP5-11, SLC6A3, LOC124900192, PRSS57, MISP, SENP1, PLCD4,
GOLGA8R, IL17REL
